Gene list: CPC007 A375 6H-geldanamycin-10.0
Species: Homo sapiens
Database: Enrichr library LINCS L1000 Chem Pert
Set type: genes differentially expressed after treatment with a drug or compound
Resource: https://clue.io/

Up-regulated or higher (107):
GID8, PHGDH, SLC38A7, CCL25, PLXNA1, BUB1, SSTR3, CRTAP, RPA2, RPL18, NR0B2, CFHR4, RPL31, PLSCR2, SRC, ERC2, MVB12B, CD84, RFPL2, MSX1, CDHR1, PVALB, MNAT1, HAVCR1, GGCX,
ATP2B2, GDI2, CFAP410, GRIK5, ABHD2, NR2E3, PVR, CD80, PPP1R14B, APOL5, ITGB5, SPINK2, MAPKAPK5-AS1, C1orf56, ATP2A3, GPRASP1, CDH3, PTK2B, OSER1, FRS3, RFX1, TPM1, CENPC, TOPBP1, CHST5,
ITGB6, ATP11B, PKP3, POLG2, PLXDC1, ACP1, ENTPD1, ERLIN1, ENSA, NQO2, TMEM39B, ACTN2, EDA, CCDC144A, SYT11, ZBTB35, CYP2W1, GNB1, ABCE1, BSPRY, EPAS1, DTNA, HAX1, SIKE1, PLS1,
PRB1, ATP2C1, IAPP, DICER1, SLC22A1, CSF1, LHX1, CNTN1, EPN2, IGHM, MELK, HSPH1, HBEGF, C5, SLC3A2, GNRHR, SPPL2B, HSP90B1, ZNF586, FGA, DVL1, RITA1, EZH1, EML3, BBLN,
JUN, PPP2R5E, KIF15, GADD45A, VEGFA, HNRNPL, NREP

Down-regulated or lower (56):
CNPY2, NEU2, FOXG1, CACNB1, PTPRO, HDAC6, CALU, BLVRB, CD3E, ASGR2, ITGB4, CRKL, ALOX5AP, ADSS2, DSP, AKR1C1, CCDC33, CCDC40, STMN1, CELSR3, CMA1, DYRK1A, LDAH, CHD7, LHFPL6,
CIB2, AMDHD2, ASAP2, CNOT4, CEP85, ARRB2, KYAT3, IKBKB, DKK3, ATP2B1, CDC25B, RNH1, GP2, ELK4, NALF2, APPBP2, BABAM2, SBSPON, NFKBIE, BBS7, IPO7, BMP3, NRF1, CARMIL1, LOC644450,
ADM, DRD1, RAB3GAP2, ANKRA2, B4GALT7, BZW1
